# R3HDM1

Organism: Homo sapiens
Source: CM4AI KOLF21J CRISPRi Gene Perturbation Atlas, Harmonizome

Up-regulated genes (255):
AADACL4 ABCG5 ACAA1 ADAM7 ADGRD1 ADRA1B ANKRD13D ANKRD22 AOC3 AP5S1 APBB1IP APOH ARMC12 ARPC5 ATP10B ATP11B ATP12A ATP2B3 B3GNT8 BDKRB2 BEST2 BMP3 BPTF C11orf87 C18orf63
C20orf144 C20orf202 C22orf31 C7 C8orf48 CA5A CABP4 CACNA2D4 CACNG2 CACNG3 CALML6 CBLN3 CCDC13 CCDC185 CCDC70 CCDC87 CCR3 CD69 CFI CHCHD1 CHN2 CHRDL2 CHRM2 CHRNB3 CIMIP6
CIROZ CIST1 CKS2 CLEC4C CLHC1 CRYBA1 CSPG4 CXXC5 CYP4A11 DDX47 DHX33 DIO3 DLL4 DNAJB13 DNAJC14 DUXB EAF1 EEF1A2 EIF2B4 EIF4A1 ENTHD1 ERICH5 F2RL3 F7 FAM131C
FAM180A FAM180B FAM181B FAM199X FCGR2A FCN1 FEZF2 FGFBP1 FIBIN FIMP1 FKBP1C FOSB FOXA2 GAD2 GARIN1A GATA1 GBX2 GDF10 GMNC GNA15 GNGT2 GPALPP1 GPR26 GREM1 GRM6
GRXCR2 GYPE H3C3 HAPLN2 HHATL HLA-DQA2 HNF1A HRCT1 HRG HTR1B HUS1B ICAM5 IDH2 IDI2 IER5L IL5 ITGAX ITK KCNA6 KCND2 KCNE4 KIAA1549L KIAA1755 KLF1 KLHL1
KLHL12 KLRF1 LBP LCT LDHB LGALS4 LRRC14B LRRC24 LRRC53 LSP1 MACROD2 MAEL MAS1 MDK MEIS1 MIP MS4A4A MSC MTCH1 MTRFR MYBPC1 NAA11 NCAPD3 NDP NIM1K
NNT NOTCH2NLR NPFF NPNT NPPA NRSN1 NUDT18 NUP88 NUTM2A NUTM2D ODAD1 OR2A12 OR2AG1 OR3A3 OR5V1 OR6J1 OTX1 OVOL3 PABPC1L2B PASD1 PATE4 PAX8 PCDHB9 PITX2 PIWIL3
PKP1 PPP1R3C PRDM1 PRSS21 PSENEN PTP4A1 PXDN RAB29 RANBP3L RARS1 RBM3 RBM7 RFPL3 RFX6 RGS8 RHAG RNF113B RNF135 RPL10A RPL27A RSPO3 RTCA S100A11 SAMM50 SEC24D
SEL1L2 SENP2 SIRPD SIX6 SLC22A14 SLC36A2 SLC39A5 SLC5A1 SLCO1C1 SMIM45 SMLR1 SNRNP25 SNRPN SPATA31G1 SPIC STRIT1 SVOP TACSTD2 TBATA TBPL2 TBXA2R TCAF2 TDRD10 TEX101 TIGD3
TIPE3 TMC3 TMEM275 TMEM31 TMEM63A TMEM9 TNFRSF18 TPRG1 TPX2 TREX2 TRPV4 TSPAN8 TTC36 TXNL4B UBE2O UMOD USP26 WFDC13 WFDC8 XCR1 ZC3H4 ZCCHC12 ZDHHC21 ZNF436 ZNF559
ZNF625 ZNF671 ZNF703 ZNF763 ZNF790
